# CA-73-BW50_0.1uM

Organism: Homo sapiens
Source: Harmonizome dataset NIBR DRUG-seq U2OS MoA Box Gene Expression Profiles
Set type: drug perturbation
Association: gene-drug perturbation associations by differential expression of gene following drug perturbation
Measurement: gene expression by RNA-seq

Dose=0.1uM, TG101209, Jak2 Inhibitors;Apoptosis Inducers targeting JAK2 (Novartis, 16722832)

Increased expression (17):
- VCX (variable charge X-linked)
- U2AF2 (U2 small nuclear RNA auxiliary factor 2)
- STAT5A (signal transducer and activator of transcription 5A)
- EPHA2 (EPH receptor A2)
- ZSCAN29 (zinc finger and SCAN domain containing 29)
- SLC26A1 (solute carrier family 26 member 1)
- SMPD3 (sphingomyelin phosphodiesterase 3)
- MRC2 (mannose receptor C-type 2)
- USP35 (ubiquitin specific peptidase 35)
- SF3B6 (splicing factor 3b subunit 6)
- YJU2 (YJU2 splicing factor homolog)
- WIPF3 (WAS/WASL interacting protein family member 3)
- ZNF613 (zinc finger protein 613)
- RPL35A (ribosomal protein L35a)
- NEURL1 (neuralized E3 ubiquitin protein ligase 1)
- TTF2 (transcription termination factor 2)
- PPDPF (pancreatic progenitor cell differentiation and proliferation factor)

Decreased expression (1281):
CARD19, TMEM205, ITPA, RAB7A, PIGT, COPZ1, RNF7, VPS16, EIF2S1, PIMREG, OVCA2, AGTRAP, SRSF9, PSMC4, NOLC1, GPN1, ERI3, LGALS3BP, APH1A, AURKA, GGH, MRPL17, PRELID3B, ZPR1, PEPD,
RAB10, NFATC2IP, TRAPPC2L, APEH, DHX9, LUC7L, ALDH7A1, AHNAK, ATG4B, ZCCHC24, CD99, PSPH, CETN2, NABP2, C8orf33, THAP11, IRF2BP2, DNLZ, EMC9, UQCRHL, GLRX, ARPC5L, IFNGR2, NXN, SMAD3,
FOSL2, RTL8A, PTGES3L-AARSD1, HERPUD1, SMIM7, TOMM20, DDB1, PABPC4, NAT14, FARSA, VPS35, CDC42, IFITM2, PTMS, CCDC51, HAUS4, NSUN5, UBAP1, CMTM7, ABHD10, CLTB, TNFRSF12A, EIF4A2, COX15, MRPL16,
MESD, ZNF511, RBM10, CEP76, CHURC1-FNTB, BLMH, ZNF581, DLGAP4, UQCC2, TAFA5, TNFRSF1A, TSTD1, RFLNB, URI1, GPN2, PGRMC1, POLR2D, TCF12, MXD3, MOV10, POC1A, WDR59, COPE, NCKIPSD, TSPAN3,
RFNG, RWDD2B, ENKD1, PEX39, TNNI3, HSF1, TLNRD1, VPS25, CHTF18, SERPINH1, KIAA1191, AAK1, SPNS1, TNIP2, CDC27, SERTAD2, B4GALT1, RBBP4, PRPF6, AHCY, REX1BD, TMED5, CASP3, TIMMDC1, NOSIP,
MAST4, DYNC1LI1, MED8, DCTD, CBY1, PRR14, CYREN, MATR3, THOC5, FES, GPRC5A, NCBP2, G3BP2, MTCH2, PPM1F, EMG1, LRRC42, SNUPN, CDYL, TMEM222, TEFM, SCO2, SVBP, TLK2, BUB1B,
CCDC50, MICALL2, KIF18B, DKK3, REEP5, TGFB1I1, SLC6A8, C11orf58, ANAPC7, SELENON, PURB, METRNL, LZTS2, CXXC1, MANF, AIG1, PXMP2, FANCD2, TMX1, SRP54, NUBP2, SAP18, CHERP, PTS, GPS1,
FAM91A1, NCK2, ITSN1, HEBP1, METTL21A, IDH3A, COMTD1, TMEM115, GSTO2, CCDC32, NMU, GAS6, CYFIP1, PTK2, TRO, MARVELD1, KEAP1, KLK6, TPGS1, RPAIN, B4GALT3, GFER, MAPK6, AATF, NPC2,
BAZ1B, POMGNT1, RMP64, RTF2, PATL1, FIBCD1, TMSB4X, SLAIN2, BCL7B, MOSPD3, ERLIN1, SNX11, SLC35F6, MRPL18, HINT2, TSPAN5, LTAP1, FAM217B, SPINDOC, NUDT4, UCK1, LRRN1, COX7A2, TPD52, ASPSCR1,
PPP2R2D, ZC3HC1, KDM5A, SLPI, PMPCB, EIF4G2, VARS2, TMED9, BMERB1, NEIL2, ZNF384, FAM120B, CLPTM1, SCRIB, RECQL4, LMF2, MAP2K3, WDR6, RNF26, DUSP14, ARFGAP2, RAN, ODF2, CERS6, MAD2L2,
ZNF185, FPGS, RPS10-NUDT3, COIL, LIMS1, CCNDBP1, ZBTB25, EIF2B4, GOT2, RABL6, RNF34, ASPH, RPL6, SEPTIN10, UQCR11, KHDRBS3, EXTL3, NFKB1, UXT, DSE, GXYLT2, MTHFD1L, MTFR1L, ATF6, OXCT1,
PHF13, CDT1, KAZN, RCN1, HMG20B, RPS6, MSANTD3, ENC1, LDHA, GHITM, ABCF2, IRGQ, CTNNBL1, EXOSC6, FAM229B, MAPK8, CDIP1, GSTA4, TMEM45A, COLEC12, MSL3, RPL26L1, OSGEP, IST1, TIMP3,
DPY19L1, NUF2, KCTD2, HADHB, RNF216, TEAD4, CYB561D2, RNF41, RASA4B, PIAS3, C9orf85, LRRC47, EPC1, DHRS7, LAPTM4A, SLC25A16, MAP1S, ARL8A, AKAP8, STT3B, NDUFAF2, PDPN, ZNF410, MACF1, DNAJC25-GNG10,
CLCC1, OIP5, NOL9, NDRG1, PLK3, RFC2, ZNF451, FAM114A1, CBX7, TPD52L2, PRKAR1A, UTP11, GOLT1A, RGS19, CNOT9, DSCC1, SPATA2, ENDOG, RAB3GAP1, THAP7, SNAP47, RNF167, GEMIN6, CYLD, SPPL3,
DCAF4, DFFA, AZIN1, DLGAP3, TRIM47, GNL3, SLC25A15, HNRNPAB, OGFRL1, RAP2B, AKT1, FBXO44, C1orf174, HIRIP3, LMAN2L, RABEP1, PCGF5, UTP4, SLC25A38, IDH1, PLPP3, FAM120AOS, FNTA, FXR1, SLC7A6,
RAD17, PPP4R1, COPA, SPOUT1, RPL10A, ARPIN-AP3S2, RPL9, PLPP2, GPNMB, N4BP2L2, GAS2L1, GMPR2, DLST, CSRP2, ILF2, STK11IP, DLG5, SH3GL1, RXRB, EIF2B1, STEAP3, SNAP23, YBX3, MGME1, VTA1,
EEF1AKMT4, ZNF496, QRICH1, VPS45, RSPRY1, TANGO2, TEF, SBDS, POLR1D, SIRPA, MGRN1, SIAH2, NSD3, ZNF7, GRWD1, TYW2, LAMP2, NDUFS1, SMCHD1, UROS, BCL11B, EXO5, MED27, ALS2, ARF5,
STRN4, SH3KBP1, TCTA, DAZAP1, ANTXR1, MRPS5, CYTH1, DDX56, AMOTL1, BNIP3L, THOC7, RBBP6, CCDC97, STK40, UBE2M, GTSE1, FAM168A, CCDC34, NQO1, PELP1, COL12A1, NUDT1, GRK3, DEGS1, FUCA2,
CALM1, CRADD, SRSF3, PAIP1, KMT2E, DDX6, JUN, DNM2, CHMP1B, DPM3, GALNS, ATP6V1D, NEURL1B, ALDH3A2, SMG1, RAB2A, ALAD, ALG8, EPB41L2, UNC119B, GMFB, CAP1, SDHD, MPHOSPH9, MFAP2,
SLC25A3, TPM1, HSPA14, B4GALT7, TRIM11, HSPB8, TELO2, SH3BP5, NAGA, HHATL, URGCP-MRPS24, PRPF31, TMEM120A, COG5, OTUD6B, CPSF2, RRAS, PPIE, ZW10, ANKRD39, PPP2CA, TSLIG2, FAF2, MARK3, COX14,
PMPCA, EEF1A1, ATXN10, SRI, ATP11B, CD40, UBALD2, DMAC1, HAUS2, CDC42BPA, TRNAU1AP, DNAJB6, PRPF4, LONP1, PHF20L1, TOMM70, CASC3, ZFAND5, FASTKD4, QSOX1, FAAP100, PLK1, PRKAB1, UQCRB, CPPED1,
TSEN34, NDFIP1, VBP1, PHF10, GNB1L, IGFBP7, NRAS, TXNRD1, YPEL5, CAPN10, VPS35L, TCEAL4, DPCD, ORMDL3, PTPN2, VSTM1, TMEM14C, NEDD4L, CCNB1IP1, LTV1, SLC35E2B, INTS9, SERTAD1, OTULINL, CCDC22,
HSD17B4, PSPC1, CRLS1, LUC7L2, SEC22A, ELP3, SNX6, RBM7, SLU7, PSMG1, NOL8, EXOSC5, CHST14, RNASE3, SND1, GMPPB, EGFL7, FYTTD1, PLCB3, VDAC3, STAT1, THAP12, EIF2B3, ACOX1, MED25,
PEX2, WDR76, BEX2, PTPN14, CIRBP, NAGS, ASRGL1, KIAA0319L, PGRMC2, MAGEA6, UBA2, AP1G1, NECTIN4, ARRB2, RFXANK, VEZF1, BCCIP, GINS3, DDX23, TSPAN6, NT5C2, POGZ, EIF3C, PPCS, RAB21,
FNBP4, ERGIC1, VEGFA, SREBF2, CHMP4B, PRDM2, CYB5R4, MAP4K4, TIAM2, RPS15A, BORCS8, DBI, DGUOK, AIFM2, CREB3L2, PITHD1, SLC35A4, CCDC167, PKN1, TEAD2, U2SURP, NOMO2, EML4, TMEM254, GOLT1B,
DHRS11, UFC1, EFNA1, CCNA2, KDELR3, ABCD4, ESD, PCYOX1, CRMP1, KCNK1, DERL2, SLC50A1, MSTO1, RPS23, OGDH, SHQ1, PREB, DOK1, CHMP7, ADI1, INTS10, TEX10, SDHA, AEBP1, MOB1A,
NIF3L1, PTBP3, PDCD7, SLC26A6, OAT, ZMPSTE24, DEK, GGNBP2, COMMD2, SALL2, ANKRD10, GLYAT, PPP1R2, RNF10, CERK, HSD17B8, TBL1XR1, NSA2, MAT2A, SLC25A32, HAGHL, ARVCF, PRPSAP2, KLHL12, TMED4,
SOD1, ATP5F1B, PYGL, ILRUN, KANK2, LZIC, NACC2, SELENOT, PDSS1, LANCL2, LRRC58, PPFIA1, ORC3, NUDT18, PDLIM4, NDUFB7, RBMS3, SEC63, CLK3, RAC2, TNS3, DENND10, FAM174C, PINX1, NFU1,
FSTL3, DGCR8, NHSL2, LDLRAP1, CCDC107, BNIP1, MEAK7, ARPC2, PPIL2, NABP1, PLEKHM2, MYD88, SIVA1, SLC30A1, RSL24D1, RNF44, ZNF579, COPS2, DTNBP1, ANAPC11, LPCAT3, DTYMK, ZNF526, TMEM50B, NADSYN1,
PSAT1, C12orf43, TLE1, GLTP, CCDC47, CARHSP1, ST20-MTHFS, GSDME, PYM1, VGF, ITM2C, NDUFAB1, IL6ST, SLC7A5, TK1, ABCC5, PLPP4, MUC12, ZNF697, ARG2, ANLN, PAPOLA, ETV4, CCT5, ZC3HAV1,
KRIT1, COX6A1, PCNX4, ILKAP, MED7, TUBGCP2, GNG11, MTREX, UBTD1, WDR45, NDST1, USB1, CINP, RETREG3, MED6, MTCH1, WDHD1, GPR107, PPP1R14C, RABGGTA, CHEK1, HSDL1, TSSC4, RPL23, IFI30,
HMGB3, ACBD6, INSIG2, GTF2IRD1, AP1B1, MEAF6, NDUFB3, ARHGEF19, LPCAT1, KLHL7, TOP2B, TMEM8B, PLEKHA8, FXN, PI4K2A, ACSF3, HES6, PRKD2, GATAD2A, NANP, ZNF749, ANXA2, FAM32A, PSKH1, STOML2,
RAD54L2, ARMC7, MBNL2, MKRN2, UBXN1, NUP42, DOLPP1, HMGN2, SUPT20H, CDR2L, VPS8, MAP3K6, TTPAL, SDSL, SDHAF1, TBC1D13, LRIG3, STOM, PGK1, SRP19, SOX12, GTF2B, ATP6V1F, SERPINB1, RPS3A,
STUB1, STXBP6, LIMD1, NR2C2, VPS54, TVP23C-CDRT4, EIF2B2, MMS19, TSPYL2, NME7, TMEM255B, MT1H, BNIP3, SNRNP200, TNS1, CYSTM1, SYT17, AP5M1, MDP1, COX5B, LTO1, SEH1L, KANSL1, ENOPH1, SLC61A1,
DDRGK1, POFUT4, PKN3, STK38, BPTF, MCPH1, NOL4L, ZNF664, TBC1D25, SLC30A6, SUZ12, ACO2, ANKS6, NUP155, CGNL1, ZNF547, KLF13, RNF135, GMPPA, IQCC, RNF145, SP3, TM9SF3, SLC35E1, PDE6D,
PRMT2IP, NOL10, SGO1, POMT1, SDAD1, YIPF4, POM121C, MRPL19, PPP1R8, MCM8, MAPK7, MND1, FIBP, ADORA2B, TSC22D1, GNAS, MCM10, CLCN3, PHPT1, WASHC3, MRPS27, DPP9, HAPLN1, E2F6, VPS39,
FOSL1, GCC1, EDEM1, ZMAT5, C8orf88, CDKN1C, PHLDA1, MTURN, FGFR1, CSTF2T, HPS3, AP2A2, TSPAN31, COMMD3, BMPR2, THOC3, UBA52, NSG1, RPL7, SNRPD2, TRIM32, EPB41L3, CDH2, TEX264, DNPEP,
CFAP58, CAMSAP2, MTFR2, ZC3H8, EP400, SPIDR, SERTAD3, NADK2, TUBGCP4, HIPK3, CDK2AP1, BCL9L, SIPA1L1, NBR1, VAMP8, MAT2B, PVR, TRAPPC12, LARP6, JTB, CD63, USP47, UMAD1, NME4, TUFM,
SMARCB1, RPS7, YME1L1, LOC102724023, SRXN1, TMEM177, USP36, PDCD4, C1GALT1, CCDC77, PDXDC1, IP6K2, COXFA4, G2E3, TTLL12, EIF1AX, BHLHE41, CEP78, TMEM187, FAM20B, SERINC1, NAF1, ELMO2, GUF1, FASTK,
MYEF2, DDIAS, SEC62, RAB1B, RFTN1, BEX3, KAT8, SFXN5, KRTAP2-3, PKN2, STRADA, RDH14, ZNF207, SMC5, THG1L, MAP4K5, TOR3A, MKRN1, HNRNPC, POLGARF, RNFT2, JMJD7-PLA2G4B, PABPN1, SRF, FEM1B,
APTX, RNFT1, PREPL, RPL30, LSM5, EAPP, TLN2, GOPC, ELAC1, CCDC25, CST3, FSTL1, YWHAQ, ZNF518B, GTPBP10, DDIT4, CNPPD1, FUBP3, RABGAP1, MFN2, BMP4, ACLY, DNAAF2, PTGES3, ARHGAP21,
CCSER2, PFDN5, DIAPH1, OGG1, YWHAH, GALNT10, DHFR, GLS2, HOOK3, SSBP3, RPS19, ABT1, GTF2H5, LRMDA, DCAF7, DCBLD1, VHL, PPIL3, CTDSP1, NEK7, SLC25A19, CAPZA1, TOX4, SMIM44, SLC27A5,
DCTN5, MAN2A1, MSRB3, NUDT6, DSTYK, C1QBP, KMT5A, PCYT1A, CTBP2, PEX13, PPP1CA, RFT1, DDX46, TBC1D31, MDFIC, SDHAF3, RPS18, IKBIP, APBB1, LMAN2, WDR54, NINJ1, SPPL2A, ARHGEF26, SBF2,
RAB11FIP5, ELP4, ZNF141, EIF5A2, CLOCK, GIGYF1, GTF3C2, HSD11B1L, GSR, TP53RK, M6PR, GDF9, STX4, MECP2, HIBADH, EFNA4, REXO2, BRCA1, SNTA1, ZNF480, ZNF771, AK2, PRKCH, PHTF2, MBD4,
HMG20A, SH3PXD2A, C2orf68, C1orf35, NDUFB10, RCAN3, GRPEL1, GFPT1, SMURF1, LCMT1, GTF3C1, MIOS, IWS1, COL4A1, DCP1B, METTL1, SOAT2, RMI2, DEDD, ANO2, SORD, METAP1, REEP4, MCCC1, ATP5MC3,
TPRA1, ERRFI1, SELENOO, KAT14, PPP1R9B, RPLP1, HERC1, NUP54, SERGEF, NOMO1, MDH2, NAB1, BORCS5, PSMB4, SEPTIN8, TEPSIN, STMN1, CTBP1, BCAP31, NNT, NSD1, SNRPC, RPS8, EIF4G3, GPC6,
CHORDC1, PPIP5K2, ARRDC3, ZNF345, SSBP4, APPL2, TBC1D22B, VPS72, FAM216A, CCDC127, PPP3CA, NBPF12, PHYH, AMDHD2, CCNF, PRCP, TMX4, CKB, CAPZA2, TUBB, SETD5, HBEGF, LRTOMT, KIAA1671, ARPC1A,
ALG3, POLK, NIT2, CRLF3, MRM3, CEBPD, UPK3BL1, VSIG10, DCP2, UBE2D3, CCNI, HLA-A, STK11, DERPC, ANKH, VAPA, P4HTM, SLC37A3, IPO13, NCOA6, LAMTOR5, CDK14, VPS26B, ELK4, STK17B,
C18orf32, NRP1, NLRP2B, VMP1, AGFG1, RPL35, ACTA2, PHF20, DCLRE1C, STAU2, RAMACL, TRA2A, KCTD3, PIGH, REV1, MTAP, DIP2C, RUNDC1, VIM, PCM1, ELAVL1, TIMM29, MYC, SMYD3, GGCT,
HAX1, MYO1B, LRRC37B, ZNF226, TENT4B, ATF6B, GSTT2, ACP6, FOXS1, NDUFC2-KCTD14, TM7SF3, PHF5A, SLC20A2, UBXN2A, HSP90AA1, TPR, LPIN2, RBM15, GEMIN5, HOXC10, DDX39A, CAPN5, NIPA1, POLR2G, MCM3,
WDR47, ANKS3, RNF5, DPEP2, PPAN-P2RY11, OLA1, ADO, SFPQ, RIOK1, COX4I1, MUL1, DZIP3, IVNS1ABP, SPG7, UBN1, CREBZF, TERF2IP, CCDC117, PPP2R5D, MEX3D, PNPT1, SMC4, SUGCT, TCFL5, RAB29,
CTR9, MRPS7, PHC1, WIPF1, CHD8, FGF13

Link: https://pubchem.ncbi.nlm.nih.gov/compound/16722832
